Organism: Homo sapiens
Source: Enrichr library LINCS L1000 Chem Pert
Set type: genes differentially expressed after treatment with a drug or compound
Resource: https://clue.io/

Up-regulated or higher (7):
SATB2, TPSAB1, IFITM1, CCL5, MME, RASGRP1, PTN

Down-regulated or lower (5):
COL4A2 GSTP1 JAG1 TGFBI TM4SF1

Gene list: LJP009 A549 24H-GSK-429286A-0.12
